# GSE120595_5_v_4_arid2_mouse

Organism: Mus musculus (genes given as human orthologs)
Source: Harmonizome dataset RummaGEO Gene Perturbation Signatures
Set type: gene perturbation
Association: gene-gene perturbation associations by differential expression of genes across RNA-seq samples from NCBI GEO
Measurement: gene expression by RNA-seq

vav control mpp rna seq strain c57bl/6 wild type age 8 weeks cre driver multipotent progenitor cells (mpps) indexes vs vav jarid2 ko hsc rna seq strain c57bl/6 age 8 weeks cre driver hematopoietic stem cell (hsc) indexes (RummaGEO, )

Increased expression (1345):
AAAS, AAMP, ABCA4, ABHD14A, ABHD17A, ACAA2, ACADVL, ACAT1, ACD, ACKR1, ACOT7, ACTG1, ACTN3, ACTN4, ACTR3B, ACY3, ADAMTSL5, ADAP1, ADD1, ADGRE5, ADGRG1, ADGRG2, ADGRL1, ADISSP, ADK,
ADNP2, ADPRH, ADPRS, ADSL, AEBP1, AHCY, AHSA1, AIF1L, AIMP2, AK1, AK2, AKAP1, AKR1B1, AKT1, AKT2, ALAD, ALDH2, ALDH3A1, ALDH7A1, ALDOA, ALG3, ALKBH4, AMOTL2, AMPD2, ANAPC11,
ANAPC5, ANGEL1, ANGPTL4, ANKH, ANKRD63, ANP32A, ANP32B, ANPEP, ANXA5, ANXA7, AP1S1, AP2M1, APBA1, APBB1, APEX1, APLN, APOA1, APOE, APRT, ARF1, ARF3, ARHGAP1, ARHGAP29, ARHGDIA, ARHGEF17,
ARL2, ARL8B, ARLN, ARPC1B, ARPC4, ARPIN, ARRDC4, ART4, ASF1B, ASS1, ASXL1, ATMIN, ATP1A1, ATP2A3, ATP5F1A, ATP5F1B, ATP5F1C, ATP5F1D, ATP5F1E, ATP5MC1, ATP5MC2, ATP5MC3, ATP5MJ, ATP5PD, ATP5PO,
ATP6V0C, ATP8B2, ATXN7L3, AURKAIP1, AXIN1, B4GALNT4, B4GALT2, B4GALT4, BACC1, BAD, BAG2, BAK1, BANF1, BATF2, BCAP31, BCKDK, BCL2L1, BEND4, BEX2, BEX4, BHLHE40, BICDL1, BLVRA, BMF, BMP8A,
BMPR1A, BOLA2B, BRK1, BSG, C11orf68, C11orf96, C12orf57, C17orf58, C19orf25, C1orf174, C1QBP, C1QTNF6, C3orf70, C6orf141, C8orf76, C9orf152, CAD, CAGE1, CALM1, CALML4, CAND1, CAP1, CAPNS1, CAPZB, CARD10,
CASP7, CAVIN1, CAVIN2, CAVIN3, CBX3, CBX5, CBX6, CC2D2A, CCDC112, CCDC136, CCDC160, CCDC40, CCDC60, CCDC91, CCN3, CCNB1, CCND2, CCND3, CCT3, CCT5, CCT7, CD151, CD248, CD302, CD38,
CD55, CD63, CD81, CD9, CDC42EP5, CDCA7, CDIPT, CDK1, CDK18, CDK4, CDKN1C, CDKN2D, CELF5, CENPB, CENPM, CENPT, CENPX, CEP170B, CFL1, CFTR, CHAF1A, CHAF1B, CHCHD6, CHLSN, CHMP6,
CHRAC1, CHST14, CHST2, CHST7, CIRBP, CISD1, CISH, CLEC1A, CLEC1B, CLEC7A, CLINT1, CLIP3, CLN6, CLPP, CLPTM1L, CLSTN1, CLSTN3, CLTB, CLU, CMSS1, CMTM4, CNBP, CNIH1, CNN2, CNPY4,
COA3, COL18A1, COL4A1, COL4A2, COLGALT1, COMMD2, COPE, COPS6, COPS7A, COQ8A, CORO1A, CORO1B, CORO2A, COX4I1, COX4I2, COX6A1, COX6B1, COX7A2L, COX8A, CPD, CPNE8, CPXM1, CRACD, CRACR2B, CRISP1,
CRTAP, CSGALNACT1, CSK, CTDSP2, CTNNAL1, CTNNB1, CTNND1, CTSB, CTSC, CTSD, CTSF, CTSZ, CTTN, CUTA, CYB5R3, CYBA, CYP26B1, DAD1, DBI, DCAKD, DCPS, DCTD, DCTPP1, DDR1, DDX56,
DEGS1, DERPC, DGCR2, DHX40, DIAPH1, DLK1, DNAJC9, DNLZ, DNPH1, DOCK1, DOCK6, DOK1, DPF2, DPM3, DPP9, DRG1, DSPP, DTD1, DTNBP1, DUS2, DUSP3, E2F1, ECE1, ECH1, ECM1,
ECSCR, EDA, EDA2R, EEF1A1, EEF1D, EEF1G, EEF2, EEPD1, EFCAB14, EFHD2, EFNA1, EFNB2, EGLN2, EGR1, EHD2, EHD3, EHD4, EIF1B, EIF3B, EIF3D, EIF3F, EIF3H, EIF3I, EIF3K, EIF3L,
EIF4A1, EIF4A3, EIF4B, EIF4EBP1, EIF4EBP2, EIF4H, EIF5A, EIF6, ELANE, ELAPOR2, ELOB, ELOF1, ELOVL1, ELOVL2, ELP5, EMD, EMP3, EPAS1, EPB41, EPB41L4B, EPHB4, EPHX1, EPOR, ERGIC1, ERGIC3,
ERH, ERP27, ESAM, ETFB, ETS2, ETV5, EVC, EVC2, EXOC3L4, EXT2, EYA2, F11R, F2R, F2RL3, FAAP20, FABP5, FADS1, FADS2, FADS3, FAHD1, FAM110A, FAM110C, FAM131A, FAM168B, FAM174B,
FAM221A, FAM43A, FAM89B, FAS, FASN, FAU, FBP1, FBXO21, FBXW8, FCGRT, FCN1, FDPS, FEN1, FERMT3, FEZ1, FGD5, FH, FHDC1, FHL1, FIBCD1, FIS1, FJX1, FKBP10, FKBP1A, FKBP4,
FKBP9, FLI1, FLRT1, FLRT3, FLYWCH1, FNDC4, FNTB, FRMD8, FSCN1, FSTL1, FTH1, FTL, FYRD1, FZR1, G3BP1, GAA, GABARAP, GABARAPL1, GADD45G, GALK1, GAPDH, GARRE1, GARS1, GAS2L3, GATA2,
GATA3, GATAD2A, GATD3, GBX2, GCAT, GCHFR, GCSH, GDA, GDF3, GFI1B, GFRA4, GHRL, GID4, GINS2, GIT1, GJA4, GJB3, GLI2, GLIPR1L1, GLRX2, GMDS, GNA12, GNAI1, GNAI2, GNAS,
GNAT2, GNB1, GNB5, GNG11, GORASP1, GOT2, GP5, GP9, GPR39, GPS1, GPSM2, GPX3, GPX4, GPX8, GRAMD4, GRB10, GRHL3, GRHPR, GRK6, GRN, GRWD1, GSDME, GSTT1, GTF2H3, GUCY1A1,
GUCY1B1, GYPC, H1-0, H2AZ1, H3-3B, H6PD, HADH, HAUS4, HDGF, HEBP1, HEXA, HID1, HINT1, HK2, HMGA1, HMGB1, HMGB3, HMGCL, HMGN2, HNRNPAB, HNRNPD, HOXB5, HOXB7, HOXB9, HS3ST1,
HS6ST2, HSCB, HSD17B10, HSD17B12, HSP90AA1, HSP90AB1, HSPB6, HSPB8, HSPBP1, ICA1, ICAM4, ID1, ID2, IFRD1, IFT27, IFT43, IGF1, IGF2, IGF2BP2, IGFBP4, IKZF4, IL11RA, IL27RA, IL4, ILF2,
ILK, IMP3, IMPDH2, INAFM2, INF2, INHBA, INKA1, INTS5, IPO4, IRAK3, ISCA1, ISL1, ISLR, ISOC1, ISYNA1, ITGA2B, ITGA5, ITGA6, ITGB1, ITGB3, ITSN1, JAG2, JAM2, JAM3, JPT2,
KAT2A, KAZALD1, KCNAB2, KCNIP3, KCNK5, KDELR2, KEAP1, KHDRBS3, KHK, KHSRP, KIAA1614, KLF10, KLF11, KLF13, KLF15, KLF9, KLHDC3, KLHL13, KLHL21, KLK8, KPNB1, KRT18, KRTCAP2, LAMA5, LAMP1,
LAP3, LARS2, LBHD2, LDB1, LDB2, LDHA, LGALS3BP, LGALS9, LHCGR, LIG1, LIMA1, LONP1, LRP10, LRPAP1, LRRC59, LSM7, LTA4H, LTBR, LURAP1, LYRM4, MAD2L2, MAFF, MAGED2, MAP1LC3A, MAP1LC3B,
MAP2K5-DT, MAP3K11, MAPK1, MAPK3, MAPKAPK2, MAPKAPK3, MARCKSL1, MARVELD1, MATN3, MAZ, MBOAT2, MCF2L, MCM2, MCM3, MCM5, MCM6, MCM7, MCRIP1, MDFI, MDH2, MEA1, MED12L, MED29, MEN1, MEPCE,
MESD, METTL1, METTL24, METTL26, MFAP2, MFGE8, MFNG, MFSD12, MGMT, MICOS13, MIF, MINDY1, MLLT3, MMP16, MMP17, MMRN1, MNT, MOGS, MPDZ, MPG, MPL, MRPL12, MRPL14, MRPL17, MRPL2,
MRPL23, MRPL28, MRPL34, MRPL36, MRPL4, MRPL44, MRPS12, MRPS16, MRPS18A, MRPS18B, MRPS6, MTA1, MTCH1, MTCL2, MTFR1L, MTHFD1L, MTSS2, MYBBP1A, MYCN, MYCT1, MYDGF, MYH10, MYL6, MYLK, MYO1E,
MYO7A, MYOM1, NAB2, NABP2, NACA, NACC1, NADK2, NAP1L1, NAP1L4, NAPA, NBEA, NCAM2, NCAPH2, NCKAP1, NDNF, NDRG2, NDRG3, NDST2, NDUFA11, NDUFA12, NDUFA13, NDUFA3, NDUFA7, NDUFA8, NDUFB10,
NDUFB5, NDUFB7, NDUFB9, NDUFS7, NDUFS8, NDUFV1, NDUFV2, NEDD4, NEDD8, NEFH, NEO1, NES, NHERF2, NHP2, NIF3L1, NINJ1, NKX3-1, NLGN2, NOC4L, NOL4L, NOP10, NOP16, NPAS3, NPL, NPM1,
NPM3, NR1D1, NREP, NRGN, NRK, NRM, NSDHL, NSG1, NSUN2, NT5C3A, NT5C3B, NT5DC2, NTMT1, NUDC, NUDT1, NUDT16L1, NUP62, NUPR1, NUTF2, NXN, OAZ1, OBSCN, OBSL1, OCIAD1, OCLN,
ODC1, ORAI3, ORMDL3, OST4, OTUB1, OTUB2, OXCT1, P2RX1, P3H4, PA2G4, PABPC1, PABPC4, PACS1, PAM16, PAQR7, PARK7, PATZ1, PBK, PBX1, PCBD1, PCBP2, PCDH7, PCDHGC4, PCNA, PCSK4,
PDE1B, PDE2A, PDE8A, PDE9A, PDGFB, PDGFC, PDIA5, PDLIM1, PDLIM7, PDRG1, PDZK1IP1, PEBP1, PEF1, PEX6, PFKL, PFN1, PGAP4, PGK1, PGP, PGPEP1, PHACTR2, PHB1, PHF19, PHGDH, PHPT1,
PIGQ, PIH1D1, PIK3CD, PIK3R1, PIM2, PIN1, PINK1, PIP5K1C, PKDCC, PKIG, PKM, PKN3, PLA2G7, PLAGL1, PLCB1, PLEKHB1, PLEKHG6, PLK2, PLP2, PLPP7, PLS1, PLXDC2, PLXNA1, PLXNB2, PLXNC1,
PMF1, PMM1, PNPLA2, PODXL, POLD1, POLD2, POLDIP3, POLE3, POLM, POLR1C, POLR1G, POLR2D, POLR2E, POLR2J, POLR2M, POM121C, POMP, POR, PORCN, PPA1, PPIA, PPIB, PPIC, PPIE, PPIF,
PPIL1, PPP1CA, PPP1R15A, PPP1R16B, PPP1R8, PPP2R1A, PRAF2, PRDX1, PRDX4, PRDX5, PRELP, PREP, PRICKLE1, PRKACA, PRKAR1B, PRKAR2A, PRKAR2B, PRKCA, PRKCH, PRKD1, PRMT7, PRNP, PRPF31, PRPF8, PRR13,
PRR5, PRXL2A, PSAP, PSAT1, PSMA5, PSMB10, PSMB2, PSMB3, PSMB5, PSMB6, PSMC4, PSMC5, PSMD7, PSMD8, PSME3, PTBP1, PTGES3, PTGS1, PTK2B, PTN, PTOV1, PTP4A3, PTPA, PTPN14, PTPRCAP,
PTPRF, PTPRJ, PTTG1IP, PWWP3B, PYCR3, PYGM, QDPR, QSOX1, QTRT1, R3HDM4, RAB11A, RAB11B, RAB11FIP5, RAB13, RAB27B, RAB2A, RAB35, RAB38, RAB40B, RAB5C, RAC1, RAC2, RACK1, RAD21, RAD23A,
RALB, RAMP2, RANGRF, RAP1B, RAP1GAP2, RAPGEF1, RARB, RASD1, RASGEF1B, RASIP1, RASL11A, RBFOX2, RBM11, RBM38, RBP1, RBPMS2, RCAN3, RCC1L, RCC2, RCN3, RDH10, RDM1, REEP2, RELA, RFC4,
RFC5, RFTN1, RHBDF1, RHOA, RHOF, RHOJ, RHOT2, RIOX1, RIPK3, RIPOR3, RNASE10, RNASEH2A, RNF10, RNF125, RNF187, RNF26, RNH1, RNPS1, ROR2, RORC, RPA1, RPA2, RPL10, RPL11, RPL13,
RPL13A, RPL14, RPL15, RPL18, RPL18A, RPL19, RPL21, RPL23, RPL23A, RPL24, RPL26, RPL27, RPL28, RPL29, RPL3, RPL31, RPL32, RPL34, RPL35, RPL35A, RPL36, RPL36A, RPL37A, RPL38, RPL4,
RPL41, RPL6, RPL7, RPL7A, RPL8, RPL9, RPLP1, RPLP2, RPN1, RPN2, RPP21, RPRM, RPS10, RPS11, RPS13, RPS14, RPS15, RPS16, RPS17, RPS18, RPS19, RPS2, RPS20, RPS23, RPS26,
RPS27A, RPS27L, RPS28, RPS29, RPS3, RPS3A, RPS4X, RPS5, RPS6, RPS6KA6, RPS8, RPS9, RPSA, RPUSD1, RRAGC, RRM2, RTKN, RUNX1T1, RUVBL1, RUVBL2, RXRA, RYK, S100A1, S100A10, S100A13,
S100A6, SACK1G, SAE1, SAMD1, SAMM50, SAR1A, SCAMP4, SCARF1, SCRN1, SDC2, SDCBP, SDF4, SDHD, SDR39U1, SEC14L1, SEC14L2, SELENOM, SELENON, SELENOW, SELP, SEPTIN8, SERF2, SERPINH1, SET, SETBP1,
SETD1A, SF1, SF3B5, SFXN1, SGCE, SGF29, SGTA, SH2B2, SH3GLB2, SH3PXD2B, SHANK3, SHISA9, SHMT1, SHMT2, SHPK, SHQ1, SHROOM4, SIVA1, SKI, SKP1, SLA2, SLAMF1, SLC14A1, SLC16A2, SLC18A1,
SLC19A1, SLC25A1, SLC25A39, SLC25A4, SLC25A5, SLC27A4, SLC29A1, SLC35A4, SLC35B2, SLC35C1, SLC35E4, SLC35F2, SLC35G1, SLC39A13, SLC40A1, SLC43A1, SLC48A1, SLC6A15, SLC75A1, SLC7A1, SLC7A5, SLCO4A1, SMAD3, SMAGP, SMARCB1,
SMIM12, SMIM7, SMO, SMPD1, SMPDL3B, SMTNL1, SMYD2, SNAI3, SNAP47, SNRPB, SNRPD1, SNRPD2, SNRPD3, SNU13, SNX17, SNX18, SOCS2, SOD1, SORBS2, SORBS3, SORD, SOX13, SOX18, SPATS2, SPNS2,
SPRY1, SPRYD3, SQLE, SRGAP3, SRM, SRXN1, SSNA1, SSPN, SSR2, ST13, ST3GAL1, ST3GAL2, STARD13, STARD4, STK11, STMN1, STMP1, STT3B, SUCLG2, SULT1A1, SUMO2, SUMO3, SUSD3, SWSAP1, SYCE2,
SYDE1, SYNGR1, SYNGR2, SYTL5, SZRD1, TACR1, TAF5L, TAGLN2, TARBP2, TBC1D16, TBC1D2, TBC1D22A, TBXAS1, TECR, TEK, TENT5C, TEX264, TEX35, TFDP1, TGFB1I1, TGFB3, TGFBR3, TGIF2, TGM1, TGM2,
THAP11, THAP12, THBD, THOC3, THTPA, TIAM1, TIE1, TIMELESS, TIMM13, TIMM8A, TIMP3, TINAGL1, TIPIN, TJP1, TK1, TKT, TLE5, TLN1, TLNRD1, TM2D2, TM2D3, TM4SF1, TM9SF3, TMBIM6, TMED2,
TMED3, TMEM109, TMEM11, TMEM115, TMEM119, TMEM147, TMEM150A, TMEM176A, TMEM176B, TMEM204, TMEM205, TMEM222, TMEM237, TMEM242, TMEM250, TMEM254, TMEM37, TMEM39B, TMEM40, TMEM45A, TMEM59, TMEM9, TMEM98, TMOD1, TNFRSF1A,
TNFRSF25, TNFSF11, TNFSF4, TNS2, TOM1, TOMM6, TPI1, TRAF1, TRAPPC10, TRIB1, TRIM28, TRIM47, TRIP6, TRPC4AP, TRPC6, TRPT1, TSC22D1, TSEN54, TSGA10IP, TSPAN12, TSPAN14, TSPAN4, TSPAN9, TSPO, TSR2,
TSSC4, TST, TTC7B, TUBA1B, TUBA1C, TUBA8, TUBB, TUBB4B, TUBB6, TULP4, TWSG1, TXN, TXN2, TXNDC17, TXNDC5, TXNIP, TXNRD3, UBA1, UBE2V1, UBL7, UBTF, UBXN1, UCK2, UHRF1, UNC119,
UNC119B, UPP1, UQCC2, UQCR10, UQCR11, UQCRC1, UQCRH, USP30, UTP4, VAMP5, VASP, VCP, VDAC1, VDR, VIPR2, VKORC1, VWF, WARS1, WBP1L, WBP2, WDR18, WDR83OS, WNT11, WNT2, XBP1,
XKR5, XRCC3, XXYLT1, XYLB, YAF2, YBX3, YIF1A, YIF1B, YKT6, YTHDF1, ZBTB47, ZCCHC14, ZCCHC24, ZFAND3, ZMIZ2, ZNF367, ZNF496, ZNHIT1, ZNRD2, ZSWIM7

Decreased expression (660):
LOC124904660, HUNK, GPC4, OLFML2B, SHOC2, ARID5B, NLRC3, SENP7, STYX, PPP1R9A, SYT9, GPR21, BTLA, HERC6, EPS8, ANKRD23, BCO1, MYB, MAU2, LRRC18, CCAR1, TMEM184C, SLC7A14, RASSF2, PCGF5,
LAMB3, C5orf34, PLAC8, DCT, BANK1, ITGAX, HYKK, TMEM91, IL18R1, CD1D, RBM41, ITGB8, ZNF704, TASOR, TENT5A, TXK, TMEM156, ATF7IP, SERPINC1, UFSP2, PRXL2C, TTYH2, MTMR9, EDARADD, SAMD9L,
TMEM243, PPOX, RP2, RIGI, TRAF5, CEP290, BTBD16, TIA1, CLK1, CALCRL, LOXHD1, LRRC7, GIT2, DNAAF11, C14orf39, TRIM16, NRXN1, ZNF207, OPRM1, SOX4, CD34, RNPEP, PECAM1, CD6, SAG,
CORO7, PRRX1, HAAO, OR1R1, THEMIS2, MMP27, ARID4A, TESPA1, SRPK1, TMPRSS7, SLC38A9, SLC38A5, VNN1, ENTPD1, BICD1, SEMA3D, BAZ2B, CRIP2, FYB2, GPRIN3, POPDC2, MACF1, CDK6, IL10RA, MACROH2A1,
KIF9, RAB34, CYP11A1, ITGA4, APOA2, HPGDS, PPCDC, PLA2G4B, RNF149, FAM135B, RASSF4, GFM2, SYNE2, SLC35E2B, PITPNC1, ZSCAN26, CSF3R, RPRD1A, ARPP21, ASH1L, OMD, CD244, SFPQ, PPL, SLC25A40,
MYO5A, KLHL12, CLASP2, BPIFC, CCR9, SNX10, IL33R, LUC7L3, SSTR2, CLDN4, LAT2, PADI2, CRACR2A, TMEM72, RELCH, ZMYM6, SLC60A1, MORC3, DGAT1, OR6Y1, VRK1, SERTM2, ACTN2, HK3, KAT6B,
THSD1, RGS11, MC5R, GCNT2, AKAP13, TSPO2, TTC3, CD84, OR4P4, PLEKHA6, SFXN4, CFP, CEP112, TASL, MEI4, USP3, PKLR, ALPK2, TMPRSS3, THEMIS, MYSM1, RHAG, PRPF39, NFIA, BCAS1,
ZBTB1, MEIOB, ADGRG5, CCNT2, GMFG, COPS3, PPP4R3A, ARHGAP26, SLC6A2, BCLAF1, HLTF, AKAP9, SBNO1, CFAP210, WDR49, RSRP1, IP6K1, HNRNPH3, POU6F1, RASSF9, NCAN, SPATA46, POU6F2, LRRC66, PCSK5,
ATAD2B, PRSS50, GDPD3, ARHGAP18, KLHL32, AIM2, PHF20L1, ZNF260, NANOS1, ZAN, ZBTB20, ARHGAP15, CTDSPL2, GUCA1B, MUC6, CA12, BCL6, RNF150, KIT, BRAF, RANBP3L, CD37, MAP7D2, CDKN2C, PHTF2,
CATSPERG, CFAP20, TUG1, EPS8L1, DENND1C, DMTF1, CD68, RASA4, CD47, WASHC4, CHEK2, CREB5, ATP7B, RSRC2, DOCK8, UPB1, ZEB1, OCRL, TNRC6C, RIOK3, SPACA6, CPED1, DOCK10, NLRP1, USP29,
TMEM170B, IL1R1, GM2A, TRPM2, CMA1, BCLAF3, PTPN22, FYB1, CHD2, SRCAP, FOXR1, LMX1A, PAN3, TIPE2, LIX1, SMCO1, DNAH8, FUBP1, PRLR, RGS1, TRIM6, DENND2A, CNDP1, ZNF638, GPR171,
CCDC88A, OGT, CPA6, HECW1, IPCEF1, SYT11, PRPF38B, HLF, CARF, CHGA, PRRC2C, DDX4, FGD4, IL12A, UBQLNL, WDFY2, IL18RAP, ZNF280D, TNFSF8, MAP3K19, KYNU, ZNF263, CHD9, RUFY2, ADGRV1,
SLC7A2, TAF1A, TRPM7, SOAT1, BMP3, FGD2, ZBTB35, GLIPR1, ATRX, CD74, ZFC3H1, CHL1, CD72, TTC9, MINAR2, P2RX4, UBN2, DHDH, SPIC, ITGB5, SRSF5, GPR68, SRSF2, SIX4, JMJD1C,
CLDN1, TRIP4, MN1, EPB41L3, LGALS8, RBM5, THOC2, OR4Q3, TRA2B, SREK1, OR52H1, TTPAL, FCHSD2, NFAT5, NOCT, SPATA1, ITGAM, CLMP, TMEM215, USP18, ATP1B2, FNBP4, HNRNPU, DCLK1, TNFAIP1,
ATAT1, IBSP, CEP85, CACNA1E, MCMDC2, DPP10, ALMS1, THOC1, HERC1, SH3TC2, AP4E1, CFAP74, RBM25, MPZL2, GDI1, LGALS4, CEP95, RIOK1, HMOX1, RBM26, TRRAP, KIF26B, DIDO1, HLA-DMB, MAMLD1,
PARP8, ONECUT2, BGLAP, IL17RE, LHFPL4, ATXN1, CHIC1, TMEM150B, ESR1, CGREF1, C3orf52, RAB19, PTEN, LMNTD2, APOL6, HHEX, SNX29, MS4A2, DCSTAMP, MAF, UBTFL1, SATB1, SLCO6A1, TM6SF1, EMP1,
STAT1, PLPPR3, PPP6R3, NRIP2, PKIB, CCDC171, IVNS1ABP, P2RY12, GPR26, ENPP1, AGMO, LMBR1L, PAX9, CSMD3, IRF7, POSTN, CA2, LY9, DNAJB7, TTYH1, AMN1, RAPGEF6, TSPAN8, ADGB, KDM2A,
BTG2, P2RY14, PLEK, OR51B4, HLA-DOB, APBB1IP, SLC35D3, TMEM181, CHD8, CARD6, REL, ST8SIA4, RBM47, CLNK, OOEP, HMGCLL1, KBTBD11, ASXL2, RAB8B, MSLN, MAPK8, KRIT1, DLG4, ACSL6, UVSSA,
CCL5, NSUN7, EPHA7, NANOG, ADGRL4, ITGAL, XRN1, GNGT1, CWF19L2, CSRP3, LRRC8E, STAT2, AP1S3, SSR1, VIL1, PPM1K, PCF11, CCR7, OTULINL, MAP3K12, TXLNG, NLRP10, DPP4, ADAM22, ZFP62,
ERMAP, UNC5CL, USP53, PNISR, OR2H2, SLC6A1, MYL10, RHCE, MGST2, AFAP1, PAQR9, GCSAM, ATP8B4, PRDM9, RBM39, SELL, JAKMIP2, SLC25A21, FLT3, GLRB, ROCK1, DZIP1, FAM13B, CEP162, PATL2,
OGA, SP100, TSHZ3, RUNX2, MBTPS2, PRR15, JAKMIP1, ELF1, B3GNT5, PTPRC, IKZF2, HLA-DQA1, ZNF512, MCTP2, ADAM28, ADNP, TMEM161B, MCUR1, CA1, KLHL24, TET2, SPINT1, MPZ, LENEP, B4GALT3,
SAMD15, ZMYND12, ARID5A, KMT2D, ECT2, CDC42EP2, STXBP4, PIK3C2A, PNN, MMP12, MYLIP, LUC7L2, ADGRB3, CAMK1D, CCDC78, IRAG1, LCP1, FFAR2, BHLHE41, CD52, R3HDM1, LPCAT2, ROR1, VLDLR, EPX,
RBM6, TIAL1, OSBPL8, TRAPPC6B, EVI2A, TLR7, SLC38A11, EIF4G2, ZNF488, CRYBG2, HOOK3, PAXBP1, BTNL9, THBS1, GRAMD1B, NMRK2, GRK4, ARAP2, AIRE, STRBP, SLC15A2, CRAMP1, SPECC1, FUT7, CCDC170,
OLFML1, SMOC1, ZC3H7A, IFI27L2, SERPINI1, GABRA1, TMPRSS4, TRH, SPHK1, HDX, ABHD18, CLEC4E, MPZL3, PCP4L1, ZUP1, MTNR1B, OR9A2, NKTR, RABGAP1L, SMC4, SEPTIN1, SPTA1, CCNB1IP1, GGT5, CNTRL,
EML5, CDH7, XAF1, DNTT, FUS, APOBEC3H, SNTB2, CCR5AS, PLD4, KLHL33, MILR1, SYNE1, CRYBG3, HNRNPR, SSH2, CTSS, ADGRG3, CD33, ANXA1, CD53, UBASH3A, RNASE6, SMARCAD1, SDC1, HPS3,
NKG7, SEC61A2, GRIA2, UBA6, SLC16A11, CD86, TCF7L2, ACBD5, VCAM1, LRATD1, GPR65, RTP4, SEMA3C, SLC4A10, SLC9A9, IL2RG, SNF8, ABHD2, RALGPS2, TGFBI, MYO1F, ALPK1, COL27A1, SULF1, SIK2,
SUPT20H, HAVCR2, ZCCHC18, SHANK1, CSPP1, HCAR2, SEZ6L, KEL, SASS6, MAP3K1

Study: GSE120595
Link: https://rummageo.com/term-search?q=GSE120595
